# estradiol-1079

Organism: Homo sapiens
Source: Harmonizome dataset CMAP Signatures of Differentially Expressed Genes for Small Molecules
Set type: small molecule perturbation
Association: gene-small molecule associations by differential expression of gene following small molecule perturbation
Measurement: gene expression by microarray

Increased expression (100):
- AAGAB (alpha and gamma adaptin binding protein)
- AKAP12 (A-kinase anchoring protein 12)
- ARHGAP44 (Rho GTPase activating protein 44)
- ARID4A (AT-rich interaction domain 4A)
- ARMC8 (armadillo repeat containing 8)
- ATP11A (ATPase phospholipid transporting 11A)
- AXIN1 (axin 1)
- B4GALT1 (beta-1,4-galactosyltransferase 1)
- BABAM2 (BRISC and BRCA1 A complex member 2)
- BCL2 (BCL2 apoptosis regulator)
- BCL2L11 (BCL2 like 11)
- BMP1 (bone morphogenetic protein 1)
- BTRC (beta-transducin repeat containing E3 ubiquitin protein ligase)
- C17orf75 (chromosome 17 open reading frame 75)
- CCNG2 (cyclin G2)
- CEMIP2 (cell migration inducing hyaluronidase 2)
- CENPQ (centromere protein Q)
- CLN6 (CLN6 transmembrane ER protein)
- CREBZF (CREB/ATF bZIP transcription factor)
- CRYL1 (crystallin lambda 1)
- CTBS (chitobiase)
- CXCL12 (C-X-C motif chemokine ligand 12)
- CYP20A1 (cytochrome P450 family 20 subfamily A member 1)
- DDX52 (DExD-box helicase 52)
- DDX54 (DEAD-box helicase 54)
- DIAPH1 (diaphanous related formin 1)
- DND1 (DND microRNA-mediated repression inhibitor 1)
- DYNC2LI1 (dynein cytoplasmic 2 light intermediate chain 1)
- EFNA3 (ephrin A3)
- EGR3 (early growth response 3)
- EID1 (EP300 interacting inhibitor of differentiation 1)
- EIF1 (eukaryotic translation initiation factor 1)
- ETS2 (ETS proto-oncogene 2, transcription factor)
- FADS3 (fatty acid desaturase 3)
- FEM1C (fem-1 homolog C)
- FGFR2 (fibroblast growth factor receptor 2)
- FOXC1 (forkhead box C1)
- FRS2 (fibroblast growth factor receptor substrate 2)
- FXR2 (FMR1 autosomal homolog 2)
- GADD45B (growth arrest and DNA damage inducible beta)
- HABP4 (hyaluronan binding protein 4)
- HSF1 (heat shock transcription factor 1)
- INPP5B (inositol polyphosphate-5-phosphatase B)
- ITGB5 (integrin subunit beta 5)
- JUN (Jun proto-oncogene, AP-1 transcription factor subunit)
- KAT2A (lysine acetyltransferase 2A)
- KDM5C (lysine demethylase 5C)
- KLHL22 (kelch like family member 22)
- KPTN (kaptin, actin binding protein)
- MANEA (mannosidase endo-alpha)
- MAP4K5 (mitogen-activated protein kinase kinase kinase kinase 5)
- MDM2 (MDM2 proto-oncogene)
- MEIS1 (Meis homeobox 1)
- MRNIP (MRN complex interacting protein)
- MYBL1 (MYB proto-oncogene like 1)
- NAB2 (NGFI-A binding protein 2)
- NCAPH2 (non-SMC condensin II complex subunit H2)
- NEMP1 (nuclear envelope integral membrane protein 1)
- NIPBL (NIPBL cohesin loading factor)
- NKAIN1 (sodium/potassium transporting ATPase interacting 1)
- OGFOD3 (2-oxoglutarate and iron dependent oxygenase domain containing 3)
- OGFR (opioid growth factor receptor)
- PATZ1 (POZ/BTB and AT hook containing zinc finger 1)
- PDLIM7 (PDZ and LIM domain 7)
- PDZK1 (PDZ domain containing 1)
- PHLDA1 (pleckstrin homology like domain family A member 1)
- PLK4 (polo like kinase 4)
- POLDIP3 (DNA polymerase delta interacting protein 3)
- PPIA (peptidylprolyl isomerase A)
- PTBP3 (polypyrimidine tract binding protein 3)
- PVR (PVR cell adhesion molecule)
- RAB28 (RAB28, member RAS oncogene family)
- RABGAP1L (RAB GTPase activating protein 1 like)
- RASSF1 (Ras association domain family member 1)
- RPAP1 (RNA polymerase II associated protein 1)
- SGK1 (serum/glucocorticoid regulated kinase 1)
- SLC16A1 (solute carrier family 16 member 1)
- SLK (STE20 like kinase)
- SMA4
- SNORA21 (small nucleolar RNA, H/ACA box 21)
- SOAT1 (sterol O-acyltransferase 1)
- STAG3L4 (STAG3 cohesin complex component like 4 (pseudogene))
- STC1 (stanniocalcin 1)
- STX2 (syntaxin 2)
- TAX1BP1 (Tax1 binding protein 1)
- TBL1X (transducin beta like 1 X-linked)
- TFAP2C (transcription factor AP-2 gamma)
- TGFA (transforming growth factor alpha)
- TIAM1 (TIAM Rac1 associated GEF 1)
- TOP3A (DNA topoisomerase III alpha)
- TOP6BL (TOP6B like initiator of meiotic double strand breaks)
- TWF2 (twinfilin actin binding protein 2)
- UBE2W (ubiquitin conjugating enzyme E2 W)
- UBE3C (ubiquitin protein ligase E3C)
- WDHD1 (WD repeat and HMG-box DNA binding protein 1)
- WDR48 (WD repeat domain 48)
- WIPI1 (WD repeat domain, phosphoinositide interacting 1)
- ZDHHC17 (zDHHC palmitoyltransferase 17)
- ZMAT5 (zinc finger matrin-type 5)
- ZNF124 (zinc finger protein 124)

Decreased expression (99):
AEN, ANKMY2, AP1G2, ARB2A, ARID3A, ARMC7, ASB8, ATG2A, ATP8B1, BBC3, C12orf43, C1orf216, C2CD2, C5, CBR4, CCNL2, CEBPA, CEP83, CHKB, CHMP7, CLDN9, CLUHP3, CRABP2, CTSV, DAAM1,
DHDDS, DIP2A, DNA2, DRAP1, DYNC2I1, ECD, ECHDC3, EDEM1, EFNA1, ENO2, ERCC5, FAM114A2, FAM174C, FBXO46, FDXR, FOCAD, FOXJ2, GAREM1, GNL2, H1-2, H2BC7, HPS6, IP6K1, JADE1, JUNB,
KLHL21, LIN37, LRP10, MAP3K2, MAP3K3, MAPKAPK3, MB, MYLIP, NABP2, NDUFA7, NEDD4, NSD1, NUBPL, ORC3, PADI2, PAF1, PALS1, PALS2, PAN2, PCYT2, PDZRN3, PKN1, PLOD1, PPOX, PRSS8,
QTRT1, RIPK4, RPRM, SH3GLB2, SIL1, SLC27A6, SLC9A2, ST6GALNAC2, SUZ12P1, SYTL2, TESK2, TM7SF2, TMEM115, TMEM132A, TMEM183A, TRIP10, TXLNA, UBE2L6, UNC13B, VPS37C, ZMYM3, ZNF672, ZNF675, ZNF721
